Phenytoin (sodium)_SK-MEL-2
Homo sapiens, Harmonizome dataset Tahoe Therapeutics Tahoe 100M Perturbation Atlas

Phenytoin (sodium) perturbation in SK-MEL-2 cell line (Tahoe Therapeutics)

Set type: drug perturbation
Association: gene-drug perturbation associations by differential expression of gene following drug perturbation
Measurement: gene expression by RNA-seq

Increased expression (100):
- FN1 (fibronectin 1)
- FNDC3B (fibronectin type III domain containing 3B)
- GBE1 (1,4-alpha-glucan branching enzyme 1)
- IGFBP3 (insulin like growth factor binding protein 3)
- NDRG1 (N-myc downstream regulated 1)
- SREBF2 (sterol regulatory element binding transcription factor 2)
- AKAP12 (A-kinase anchoring protein 12)
- IL1RAP (interleukin 1 receptor accessory protein)
- FLNA (filamin A)
- PRELID2 (PRELI domain containing 2)
- EIF4H (eukaryotic translation initiation factor 4H)
- LOC112694756 (uncharaterized LOC112694756)
- PLEC (plectin)
- NAV2 (neuron navigator 2)
- MSI2 (musashi RNA binding protein 2)
- CHST11 (carbohydrate sulfotransferase 11)
- LINGO2 (leucine rich repeat and Ig domain containing 2)
- CLIP4 (CAP-Gly domain containing linker protein family member 4)
- BACE2 (beta-secretase 2)
- SMAD3 (SMAD family member 3)
- KAZN (kazrin, periplakin interacting protein)
- RPL3 (ribosomal protein L3)
- ERO1A (endoplasmic reticulum oxidoreductase 1 alpha)
- FHIP1A (FHF complex subunit HOOK interacting protein 1A)
- CABIN1 (calcineurin binding protein 1)
- BHLHE40 (basic helix-loop-helix family member e40)
- OGT (O-linked N-acetylglucosamine (GlcNAc) transferase)
- INPP5F (inositol polyphosphate-5-phosphatase F)
- AFDN (afadin, adherens junction formation factor)
- FMNL2 (formin like 2)
- ZMIZ1 (zinc finger MIZ-type containing 1)
- SEPTIN9 (septin 9)
- YEATS2 (YEATS domain containing 2)
- HSPA8 (heat shock protein family A (Hsp70) member 8)
- ST6GAL1 (ST6 beta-galactoside alpha-2,6-sialyltransferase 1)
- PRRC2A (proline rich coiled-coil 2A)
- NEDD4L (NEDD4 like E3 ubiquitin protein ligase)
- MMP12 (matrix metallopeptidase 12)
- EGLN1 (egl-9 family hypoxia inducible factor 1)
- SND1 (staphylococcal nuclease and tudor domain containing 1)
- CNIH3 (cornichon family AMPA receptor auxiliary protein 3)
- PFKFB4 (6-phosphofructo-2-kinase/fructose-2,6-biphosphatase 4)
- SLC39A11 (solute carrier family 39 member 11)
- EEF1A1 (eukaryotic translation elongation factor 1 alpha 1)
- EYA1 (EYA transcriptional coactivator and phosphatase 1)
- CD109 (CD109 molecule)
- HLA-C (major histocompatibility complex, class I, C)
- DIP2C (DIP2 acetate--CoA ligase C (putative))
- IGF1R (insulin like growth factor 1 receptor)
- DST (dystonin)
- NGLY1 (N-glycanase 1)
- FAM219A (family with sequence similarity 219 member A)
- TNNC1 (troponin C1, slow skeletal and cardiac type)
- KLF7 (KLF transcription factor 7)
- FLNB (filamin B)
- AP2M1 (adaptor related protein complex 2 subunit mu 1)
- DYNC1H1 (dynein cytoplasmic 1 heavy chain 1)
- SOX10 (SRY-box transcription factor 10)
- ARRDC3 (arrestin domain containing 3)
- DENND1A (DENN domain containing 1A)
- TCOF1 (treacle ribosome biogenesis factor 1)
- WIPI1 (WD repeat domain, phosphoinositide interacting 1)
- GALNT18 (polypeptide N-acetylgalactosaminyltransferase 18)
- FHIT (fragile histidine triad diadenosine triphosphatase)
- SLC6A6 (solute carrier family 6 member 6)
- CA8 (carbonic anhydrase 8 (inactive))
- GPRC5A (G protein-coupled receptor class C group 5 member A)
- TRIM33 (tripartite motif containing 33)
- GALNT2 (polypeptide N-acetylgalactosaminyltransferase 2)
- HPCAL1 (hippocalcin like 1)
- TUBB (tubulin beta class I)
- PRKCSH (PRKCSH beta subunit of glucosidase II)
- MTR (5-methyltetrahydrofolate-homocysteine methyltransferase)
- HUWE1 (HECT, UBA and WWE domain containing E3 ubiquitin protein ligase 1)
- HMG20B (high mobility group 20B)
- ANGPTL4 (angiopoietin like 4)
- PPFIA4 (PPFI scaffold protein A4)
- ARHGAP21 (Rho GTPase activating protein 21)
- MIDEAS (mitotic deacetylase associated SANT domain protein)
- CDH13 (cadherin 13)
- FRMD4A (FERM domain containing 4A)
- FYN (FYN proto-oncogene, Src family tyrosine kinase)
- BCKDHB (branched chain keto acid dehydrogenase E1 subunit beta)
- ARHGEF11 (Rho guanine nucleotide exchange factor 11)
- CEP250 (centrosomal protein 250)
- ITGB5 (integrin subunit beta 5)
- CRYBG3 (crystallin beta-gamma domain containing 3)
- LEF1 (lymphoid enhancer binding factor 1)
- PRRC2B (proline rich coiled-coil 2B)
- NDUFA10 (NADH:ubiquinone oxidoreductase subunit A10)
- AGAP1 (ArfGAP with GTPase domain, ankyrin repeat and PH domain 1)
- MEGF6 (multiple EGF like domains 6)
- SLC25A6 (solute carrier family 25 member 6)
- C1orf21 (chromosome 1 open reading frame 21)
- UBE2G2 (ubiquitin conjugating enzyme E2 G2)
- TMEM51 (transmembrane protein 51)
- IMPDH2 (inosine monophosphate dehydrogenase 2)
- ESYT2 (extended synaptotagmin 2)
- AHNAK2 (AHNAK nucleoprotein 2)
- HJURP (Holliday junction recognition protein)

Decreased expression (100):
- VIM (vimentin)
- GAPDH (glyceraldehyde-3-phosphate dehydrogenase)
- UBC (ubiquitin C)
- PTMA (prothymosin alpha)
- HSPA5 (heat shock protein family A (Hsp70) member 5)
- ENO1 (enolase 1)
- HSP90AA1 (heat shock protein 90 alpha family class A member 1)
- TMSB10 (thymosin beta 10)
- PKM (pyruvate kinase M1/2)
- HSP90AB1 (heat shock protein 90 alpha family class B member 1)
- RPS27A (ribosomal protein S27a)
- HSP90B1 (heat shock protein 90 beta family member 1)
- PABPC1 (poly(A) binding protein cytoplasmic 1)
- NUCKS1 (nuclear casein kinase and cyclin dependent kinase substrate 1)
- CCND1 (cyclin D1)
- ANKRD1 (ankyrin repeat domain 1)
- SQSTM1 (sequestosome 1)
- FTL (ferritin light chain)
- TM4SF1 (transmembrane 4 L six family member 1)
- SERPINA3 (serpin family A member 3)
- POTEF (POTE ankyrin domain family member F)
- SPARC (secreted protein acidic and cysteine rich)
- NAP1L1 (nucleosome assembly protein 1 like 1)
- PCBP2 (poly(rC) binding protein 2)
- RPS8 (ribosomal protein S8)
- RPS6 (ribosomal protein S6)
- NLGN1 (neuroligin 1)
- MT2A (metallothionein 2A)
- B2M (beta-2-microglobulin)
- IFI6 (interferon alpha inducible protein 6)
- RPL23 (ribosomal protein L23)
- RPL36A (ribosomal protein L36a)
- NPM1 (nucleophosmin 1)
- RPLP2 (ribosomal protein lateral stalk subunit P2)
- TPT1 (tumor protein, translationally-controlled 1)
- RPS23 (ribosomal protein S23)
- ARL6IP1 (ARL6 interacting reticulophagy regulator 1)
- ANKRD28 (ankyrin repeat domain 28)
- TAX1BP1 (Tax1 binding protein 1)
- VMP1 (vacuole membrane protein 1)
- CTNNB1 (catenin beta 1)
- PGK1 (phosphoglycerate kinase 1)
- PARP14 (poly(ADP-ribose) polymerase family member 14)
- CD44 (CD44 molecule (IN blood group))
- TXNRD1 (thioredoxin reductase 1)
- CALM2 (calmodulin 2)
- RPS24 (ribosomal protein S24)
- HLA-B (major histocompatibility complex, class I, B)
- YWHAB (tyrosine 3-monooxygenase/tryptophan 5-monooxygenase activation protein beta)
- SEPTIN7 (septin 7)
- EXT1 (exostosin glycosyltransferase 1)
- RAB7A (RAB7A, member RAS oncogene family)
- CTNNA1 (catenin alpha 1)
- EMP1 (epithelial membrane protein 1)
- RPLP1 (ribosomal protein lateral stalk subunit P1)
- EIF2AK2 (eukaryotic translation initiation factor 2 alpha kinase 2)
- ST13 (ST13 Hsp70 interacting protein)
- MAP4 (microtubule associated protein 4)
- FUS (FUS DNA/RNA binding protein)
- EIF1 (eukaryotic translation initiation factor 1)
- APOD (apolipoprotein D)
- MAP1LC3B (microtubule associated protein 1 light chain 3 beta)
- RPL31 (ribosomal protein L31)
- SP100 (SP100 nuclear body protein)
- RPS15 (ribosomal protein S15)
- BPTF (bromodomain PHD finger transcription factor)
- RPL15 (ribosomal protein L15)
- ASPH (aspartate beta-hydroxylase)
- RPS13 (ribosomal protein S13)
- TAF15 (TATA-box binding protein associated factor 15)
- DNAJA1 (DnaJ heat shock protein family (Hsp40) member A1)
- RPS29 (ribosomal protein S29)
- ASH1L (ASH1 like histone lysine methyltransferase)
- H3-3B (H3.3 histone B)
- ARID4B (AT-rich interaction domain 4B)
- RPS5 (ribosomal protein S5)
- S100A10 (S100 calcium binding protein A10)
- RPS14 (ribosomal protein S14)
- ATRX (ATRX chromatin remodeler)
- RPL5 (ribosomal protein L5)
- PRRC2C (proline rich coiled-coil 2C)
- SMURF2 (SMAD specific E3 ubiquitin protein ligase 2)
- HNRNPA2B1 (heterogeneous nuclear ribonucleoprotein A2/B1)
- HMGA1 (high mobility group AT-hook 1)
- RPL19 (ribosomal protein L19)
- ZSWIM6 (zinc finger SWIM-type containing 6)
- ERC2 (ELKS/RAB6-interacting/CAST family member 2)
- TPM4 (tropomyosin 4)
- IFIH1 (interferon induced with helicase C domain 1)
- MAGI3 (membrane associated guanylate kinase, WW and PDZ domain containing 3)
- IFI16 (interferon gamma inducible protein 16)
- CHCHD2 (coiled-coil-helix-coiled-coil-helix domain containing 2)
- HSPA9 (heat shock protein family A (Hsp70) member 9)
- RPL32 (ribosomal protein L32)
- CSNK1A1 (casein kinase 1 alpha 1)
- TBL1XR1 (TBL1X/Y related 1)
- PNRC1 (proline rich nuclear receptor coactivator 1)
- STAT1 (signal transducer and activator of transcription 1)
- S100A9 (S100 calcium binding protein A9)
- AHNAK (AHNAK nucleoprotein)
